Gene list: LJP006 BT20 3H-A443654-0.37
Species: Homo sapiens
Database: Enrichr library LINCS L1000 Chem Pert
Set type: genes differentially expressed after treatment with a drug or compound
Resource: https://clue.io/

Up-regulated or higher (40):
- THY1 (Thy-1 cell surface antigen)
- DCN (decorin)
- TCF4 (transcription factor 4)
- MAP7 (microtubule associated protein 7)
- TIMP3 (TIMP metallopeptidase inhibitor 3)
- PHYH (phytanoyl-CoA 2-hydroxylase)
- CSTA (cystatin A)
- MX2 (MX dynamin like GTPase 2)
- GPM6A (glycoprotein M6A)
- IGF1 (insulin like growth factor 1)
- MKNK1 (MAPK interacting serine/threonine kinase 1)
- IRF8 (interferon regulatory factor 8)
- CDC50B (cell division cycle 50 P4-ATPase accessory subunit B)
- HLA-DQA1 (major histocompatibility complex, class II, DQ alpha 1)
- MAN1A1 (mannosidase alpha class 1A member 1)
- PRAME (PRAME nuclear receptor transcriptional regulator)
- ENPP2 (ectonucleotide pyrophosphatase/phosphodiesterase 2)
- VCAN (versican)
- CRIP1 (cysteine rich protein 1)
- KAT6B (lysine acetyltransferase 6B)
- FCGRT (Fc gamma receptor and transporter)
- MUC1 (mucin 1, cell surface associated)
- PRKCA (protein kinase C alpha)
- MT1E (metallothionein 1E)
- SERPINA5 (serpin family A member 5)
- FSD1 (fibronectin type III and SPRY domain containing 1)
- COL3A1 (collagen type III alpha 1 chain)
- HSP90B1 (heat shock protein 90 beta family member 1)
- PLTP (phospholipid transfer protein)
- PDGFRA (platelet derived growth factor receptor alpha)
- MT1G (metallothionein 1G)
- MT1F (metallothionein 1F)
- CDKN1B (cyclin dependent kinase inhibitor 1B)
- RGCC (regulator of cell cycle)
- SERPINF1 (serpin family F member 1)
- ESR1 (estrogen receptor 1)
- PLCB1 (phospholipase C beta 1)
- LUM (lumican)
- SFRP1 (secreted frizzled related protein 1)
- HPGD (15-hydroxyprostaglandin dehydrogenase)

Down-regulated or lower (25):
- C6orf62 (chromosome 6 open reading frame 62)
- CCNE2 (cyclin E2)
- CCNF (cyclin F)
- CRISP3 (cysteine rich secretory protein 3)
- CXCL1 (C-X-C motif chemokine ligand 1)
- CYP1B1 (cytochrome P450 family 1 subfamily B member 1)
- DDIT4 (DNA damage inducible transcript 4)
- DNAJB1 (DnaJ heat shock protein family (Hsp40) member B1)
- FZD7 (frizzled class receptor 7)
- GATA2 (GATA binding protein 2)
- HES1 (hes family bHLH transcription factor 1)
- HNRNPH1 (heterogeneous nuclear ribonucleoprotein H1)
- HSPA8 (heat shock protein family A (Hsp70) member 8)
- IER5 (immediate early response 5)
- IGHM (immunoglobulin heavy constant mu)
- JUN (Jun proto-oncogene, AP-1 transcription factor subunit)
- LOC388796
- NCK1 (NCK adaptor protein 1)
- NRIP1 (nuclear receptor interacting protein 1)
- PCNA (proliferating cell nuclear antigen)
- PDZK1IP1 (PDZK1 interacting protein 1)
- PLK2 (polo like kinase 2)
- RAE1 (ribonucleic acid export 1)
- S100A7 (S100 calcium binding protein A7)
- SLC20A1 (solute carrier family 20 member 1)
